MAPK11
Homo sapiens, Harmonizome dataset CM4AI KOLF21J CRISPRi Gene Perturbation Atlas

mitogen-activated protein kinase 11. This gene encodes a member of a family of protein kinases that are involved in the integration of biochemical signals for a wide variety of cellular processes, including cell proliferation, differentiation, transcriptional regulation, and development. The encoded protein can be activated by proinflammatory cytokines and environmental stresses through phosphorylation by mitogen activated protein kinase kinases (MKKs). Alternative splicing results in multiple transcript variants. [provided by RefSeq, Mar 2014] (NCBI Entrez Gene Database, 5600)

Set type: gene perturbation
Association: gene-gene perturbation associations by differential expression of gene A following perturbation of gene B
Measurement: gene expression by RNA-seq

Increased expression (250):
PABPC1L2B, LRRTM1, TMIGD1, FIMP1, ACTA1, AMH, ADAM29, SPATA22, MYOZ2, GET4, BTK, OSTN, GJD2, INHA, CER1, S100B, SOSTDC1, GYS2, TAS2R3, HMX3, OR52H1, IL2RB, PCDHAC1, KY, ANKRD34A,
MBOAT4, GPR75, PCDHB6, PON1, DNASE1L2, XAF1, HLF, PI16, COLEC11, FAM167A, FGD2, S100A3, LRRD1, RASL10A, SPINK6, PRODH2, PKP1, TDRD6, TDRD1, RGPD3, MOGAT2, OR52A5, CD68, PLK5, HIPK4,
LRRC61, LRRC63, TPSD1, CXCL2, HES3, CCNB3, CDKN2B, KCNJ9, PAX6, THRSP, GFAP, ASB17, SLC30A4, PECAM1, JCHAIN, FAM90A24, SPCS2, SPI1, TCERG1L, TBC1D3B, TMPRSS3, TRIM31, UGT1A10, ASB9, FOXC1,
OR51M1, LTB4R2, CCN6, CIMIP4, IFT70B, CIMAP1B, LOC122526780, AKAIN1, MEIOSIN, ATP5MGL, H2BC3, MSANTD5, DNAAF8, KHDC1L, MS4A5, AGT, AMBP, TEX101, PTPRC, PCDHA7, TMEM229A, FPR1, SHC1, TBX20, ARHGDIB,
TACSTD2, INSRR, PRG4, PCDHGC5, GPR85, ZAR1L, FRK, STARD6, SAMD15, C7, CCR3, EXOC3L4, PIGG, ADAM2, SST, NGB, CLEC7A, OR9Q1, SLC40A1, KLK6, FCN3, CHIT1, CD177, TBC1D21, LPAR5,
ACKR2, NUTM2A, PIH1D2, CHRM4, PATE1, FCGR2A, ANKRD20A1, UGT2B17, EVX2, HMGCS2, APOC4, MAB21L2, CXCR5, EBLN1, CEBPE, ZNF703, MCCD1, BRDT, MUC13, RRH, FNDC8, A3GALT2, PATE4, AQP1, LAMP5,
GREM1, G6PC2, KIAA1755, OXER1, NYX, LEP, PHACTR3, MS4A12, BOLA2, PCDHAC2, EXOC5, NPR3, GAD1, ALDH3A1, ART1, CIB3, SIGLEC11, FGF9, RPEL1, POTEF, LHX2, ETV2, HES2, PPP1R3G, RHOJ,
KCNJ11, STIM1, CUEDC1, AIF1, TMEM132B, ZNF324, ZNF783, LYN, TSPAN15, XPO6, SLCO1A2, TRIP10, ITGAE, IGSF5, HADHB, TTC23, MAP2K7, PLEKHA4, FES, EPOP, VN1R1, SLC6A1, NECAB2, DCTN3, LPCAT2,
GSDMB, MOCS1, ZNF250, PLEKHF1, GLIS2, CPSF4, MAGI3, PAG1, ABHD16A, PSENEN, RAB5C, SLC17A5, MYC, ZNF114, CSAG3, MEP1B, CBR1, OVCH1, RNF126, SYCP1, PIF1, CTSD, ACBD3, PTEN, NAV3,
PRCP, MMP15, ZNF521, MACROH2A2, TAMM41, UBR3, MLF1, DAG1, ZCCHC17, NHLRC2, ATP1B1, ITGAV, ALDH9A1, CLEC4G, BEST1, BHMT, TLR7, WFDC13, KLRD1, KRT222, DNAJB11, TARS1, PUS10, ELAVL1, FANCA

Decreased expression (120):
- SCUBE2 (signal peptide, CUB domain and EGF like domain containing 2)
- CASR (calcium sensing receptor)
- ZNF888 (zinc finger protein 888)
- KLHL10 (kelch like family member 10)
- GABRA1 (gamma-aminobutyric acid type A receptor subunit alpha1)
- TMPRSS11A (transmembrane serine protease 11A)
- DYNAP (dynactin associated protein)
- LRRC43 (leucine rich repeat containing 43)
- PTGDR (prostaglandin D2 receptor)
- SLC22A14 (solute carrier family 22 member 14)
- ACTL10 (actin like 10)
- GPR87 (G protein-coupled receptor 87)
- ANKRD42-DT (ANKRD42 divergent transcript)
- SLC22A25 (solute carrier family 22 member 25)
- VSIG10 (V-set and immunoglobulin domain containing 10)
- ADRA1D (adrenoceptor alpha 1D)
- THSD1 (thrombospondin type 1 domain containing 1)
- PRODH (proline dehydrogenase 1)
- LRRC37A (leucine rich repeat containing 37A)
- PANO1 (proapoptotic nucleolar protein 1)
- CCDC83 (coiled-coil domain containing 83)
- RPP14 (ribonuclease P/MRP subunit p14)
- BTBD17 (BTB domain containing 17)
- APOA1 (apolipoprotein A1)
- ASCL3 (achaete-scute family bHLH transcription factor 3)
- ADAMTS15 (ADAM metallopeptidase with thrombospondin type 1 motif 15)
- SCT (secretin)
- KIF1C-AS1 (KIF1C antisense RNA 1)
- SLC10A6 (solute carrier family 10 member 6)
- CXCR2 (C-X-C motif chemokine receptor 2)
- ACSBG2 (acyl-CoA synthetase bubblegum family member 2)
- GARIN2 (golgi associated RAB2 interactor family member 2)
- CISH (cytokine inducible SH2 containing protein)
- SLC38A8 (solute carrier family 38 member 8)
- GLYATL1B (glycine-N-acyltransferase like 1B)
- WNT4 (Wnt family member 4)
- C17orf114 (chromosome 17 open reading frame 114)
- APOBEC3G (apolipoprotein B mRNA editing enzyme catalytic subunit 3G)
- TMEM190 (transmembrane protein 190)
- CDH10 (cadherin 10)
- TSC22D3 (TSC22 domain family member 3)
- HSPA4L (heat shock protein family A (Hsp70) member 4 like)
- IQGAP1 (IQ motif containing GTPase activating protein 1)
- BAG6 (BAG cochaperone 6)
- TMEM74B (transmembrane protein 74B)
- ABLIM1 (actin binding LIM protein 1)
- LSM11 (LSM11, U7 small nuclear RNA associated)
- C16orf95 (chromosome 16 open reading frame 95)
- GPATCH8 (G-patch domain containing 8)
- LRRN3 (leucine rich repeat neuronal 3)
- COL24A1 (collagen type XXIV alpha 1 chain)
- DRAM2 (DNA damage regulated autophagy modulator 2)
- NPFFR2 (neuropeptide FF receptor 2)
- CALB2 (calbindin 2)
- HTRA3 (HtrA serine peptidase 3)
- PANK4 (pantothenate kinase 4 (inactive))
- ZNF689 (zinc finger protein 689)
- PHF11 (PHD finger protein 11)
- PTPRB (protein tyrosine phosphatase receptor type B)
- FBXW10B (F-box and WD repeat domain containing 10B)
- DGKK (diacylglycerol kinase kappa)
- PIAS1 (protein inhibitor of activated STAT 1)
- BEX5 (brain expressed X-linked 5)
- ACTL6A (actin like 6A)
- GFOD2 (Gfo/Idh/MocA-like oxidoreductase domain containing 2)
- PAM16 (presequence translocase associated motor 16)
- IFT56 (intraflagellar transport 56)
- MYO9A (myosin IXA)
- ZFPM1 (zinc finger protein, FOG family member 1)
- RASSF4 (Ras association domain family member 4)
- C1orf35 (chromosome 1 open reading frame 35)
- NEIL1 (nei like DNA glycosylase 1)
- EMILIN3 (elastin microfibril interfacer 3)
- SBK2 (SH3 domain binding kinase family member 2)
- PARP16 (poly(ADP-ribose) polymerase family member 16)
- DPH6 (diphthamine biosynthesis 6)
- TMEM68 (transmembrane protein 68)
- TIAM1 (TIAM Rac1 associated GEF 1)
- SEC24B (SEC24 homolog B, COPII component)
- SLC44A4 (solute carrier family 44 member 4)
- MFSD6L (major facilitator superfamily domain containing 6 like)
- SCIMP (SLP adaptor and CSK interacting membrane protein)
- EIF4ENIF1 (eukaryotic translation initiation factor 4E nuclear import factor 1)
- PRKAR2B (protein kinase cAMP-dependent type II regulatory subunit beta)
- OCIAD1 (OCIA domain containing 1)
- ANKRD13C (ankyrin repeat domain 13C)
- SEMA3C (semaphorin 3C)
- NCAPG2 (non-SMC condensin II complex subunit G2)
- ADIPOR2 (adiponectin receptor 2)
- PARVB (parvin beta)
- GPATCH2L (G-patch domain containing 2 like)
- ANKFN1 (ankyrin repeat and fibronectin type III domain containing 1)
- BTBD3 (BTB domain containing 3)
- ABCA1 (ATP binding cassette subfamily A member 1)
- ZNF343 (zinc finger protein 343)
- THSD4 (thrombospondin type 1 domain containing 4)
- PPEF1 (protein phosphatase with EF-hand domain 1)
- SUN1 (Sad1 and UNC84 domain containing 1)
- DCTN1 (dynactin subunit 1)
- SIK3 (SIK family kinase 3)
- MKNK2 (MAPK interacting serine/threonine kinase 2)
- MLLT6 (MLLT6, PHD finger containing)
- EVC2 (EvC ciliary complex subunit 2)
- GSTO2 (glutathione S-transferase omega 2)
- GMPR (guanosine monophosphate reductase)
- RFTN2 (raftlin family member 2)
- RNF40 (ring finger protein 40)
- UPF3A (UPF3A regulator of nonsense mediated mRNA decay)
- FUT2 (fucosyltransferase 2 (H blood group))
- ARHGEF37 (Rho guanine nucleotide exchange factor 37)
- PDK2 (pyruvate dehydrogenase kinase 2)
- USP35 (ubiquitin specific peptidase 35)
- MYRF (myelin regulatory factor)
- CCDC158 (coiled-coil domain containing 158)
- SERPINB6 (serpin family B member 6)
- PRKG1 (protein kinase cGMP-dependent 1)
- SAPCD2 (suppressor APC domain containing 2)
- ZNF878 (zinc finger protein 878)
- UBXN6 (UBX domain protein 6)
- DENND5B (DENN domain containing 5B)
